Gene set: CEP152
Species: Homo sapiens
Database: Harmonizome dataset CM4AI KOLF21J CRISPRi Gene Perturbation Atlas
Description: centrosomal protein 152kDa. This gene encodes a protein that is thought to be involved with centrosome function. Mutations in this gene have been associated with primary microcephaly (MCPH4). Alternative splicing results in multiple transcript variants. [provided by RefSeq, Aug 2010] (NCBI Entrez Gene Database, 22995)
Set type: gene perturbation
Association: gene-gene perturbation associations by differential expression of gene A following perturbation of gene B
Measurement: gene expression by RNA-seq

Increased expression (269):
AKR1C3, INHBA, ACMSD, SPOCD1, C5AR1, ANKRD65, BATF3, GADD45B, FSTL3, CEBPZOS, TM4SF20, ECEL1, CLEC6A, POLG, RANBP9, KIAA1614, KCNK12, WDR72, NBPF20, LTC4S, ADCY10, IKZF3, GLIPR1L1, DHFR2, TMIE,
PCDH12, KRT7, HDAC11, ATP2C2, C11orf87, XRCC4, FPR3, ZNF597, RLBP1, KNG1, SIK3, HPCAL4, CYP2E1, ABCC2, ZNF584, PLEKHD1, CD93, LDHB, NAPSA, RENBP, NR1H4, SLC26A3, TMPRSS11E, CXXC5, UPB1,
GABRA1, SIRT4, MYCT1, FBXO6, SLC23A1, VAMP5, ARSA, RGPD8, CR1, SMC1B, OC90, CRYGB, CRYGN, EFNA2, NSMF, ADRB2, TMTC1, HES7, SERPINE3, HORMAD2, HYAL3, CA3, PDZD9, FRMD1, VSTM2L,
ACCS, RCSD1, SULT1A3, NT5E, LOC124903233, ZNF726, ALX3, RAD17, ACTA2, SRGN, SLC2A5, LEAP2, RPS7, ASB5, DRC3, TSPAN4, BCO2, TUBA4B, IRAG2, PYCR3, SPAAR, CFAP90, CFAP161, TRMT9B, RTL5,
NTMT2, CFAP119, INKA1, NSG2, MINDY2, CFAP410, ODAD1, MISP3, CSF1, LTF, MEOX2, FCER2, OR51B5, FAM78A, LCAT, CCDC17, VSIR, TNFSF13B, OAS3, FOXD1, TXLNG, ACTL8, TM6SF2, CATSPER4, PTP4A2,
WDR93, METTL5, GDF6, CEP131, MTMR11, C7orf57, CACNG4, TATDN1, OSCP1, SCIMP, GDF15, TPTE, ZNF573, ZNF436, KRTAP5-11, CLEC4G, CBX4, HSD17B2, MAB21L3, ATP6V1E1, RANBP3L, CCDC22, CAGE1, MIEN1, CRHR2,
RAB5A, RUMY3, IL40, CD53, POLR3C, GAB3, ZNF57, DENND4A, ZNF546, CDC20B, C11orf91, PKHD1L1, NUP210, TIGD6, FAM163B, MCAT, TMEM204, HSPG2, TEKT5, CLSPN, TSPAN16, ERVV-2, POU4F2, HFE, AHRR,
CASQ1, SPIN2A, FAM151A, PLA2G5, C22orf31, TEX22, ADRA2C, ZNF835, INSL6, KLHL10, CDK20, NFATC1, P2RX1, KLK14, CEL, ZNF750, XIRP2, SCN1B, SLC38A8, ISYNA1, FAT2, MRPS5, CDH22, CHST5, MANEAL,
DGKA, RNASEL, PFKFB1, WFDC13, PSD2, VPREB3, MMADHC, CORIN, EFEMP2, DNAH6, SPHK1, ZC2HC1A, RGPD5, PLA2G10, RAMP1, VSX1, CDC73, CHD1L, NAALAD2, OVCH1, STK38, MPP4, TNFSF9, RTP1, EVPL,
CFAP54, OSMR, EPHB1, EIF3CL, CLCNKB, TCF21, HSF5, ALDH1L1, CMTM5, NTSR2, SPATS2L, GABRE, CPM, HS3ST6, LETMD1, APOB, PTGDR, DUSP28, PRKAR1B, DNAH1, KCNH1, SULT1C2, APOL6, AQP1, TLCD2,
KCTD11, CHRM2, ACTR3C, AMOTL1, ATP5MG, AHR, BNC2, ARL14EP, TRAPPC13, CHD4, LAPTM4B, POLR1D, CDC123, COG1, LARP1B, RPLP0, RMI2, SETBP1, VWCE

Decreased expression (143):
- NFATC2 (nuclear factor of activated T cells 2)
- SIRPA (signal regulatory protein alpha)
- RNF113A (ring finger protein 113A)
- PRIM1 (DNA primase subunit 1)
- SAXO2 (stabilizer of axonemal microtubules 2)
- ABHD14A (abhydrolase domain containing 14A)
- TNIP1 (TNFAIP3 interacting protein 1)
- ZNF432 (zinc finger protein 432)
- PALM (paralemmin)
- PAF1 (PAF1 component of Paf1/RNA polymerase II complex)
- KAT5 (lysine acetyltransferase 5)
- CAMK2N1 (calcium/calmodulin dependent protein kinase II inhibitor 1)
- LEFTY2 (left-right determination factor 2)
- ZNF605 (zinc finger protein 605)
- VPS72 (vacuolar protein sorting 72 homolog)
- SMIM3 (small integral membrane protein 3)
- TAPBP (TAP binding protein)
- LHX4 (LIM homeobox 4)
- CDIP1 (cell death inducing p53 target 1)
- CBX5 (chromobox 5)
- FBXW5 (F-box and WD repeat domain containing 5)
- MT1G (metallothionein 1G)
- DMAP1 (DNA methyltransferase 1 associated protein 1)
- ELMO3 (engulfment and cell motility 3)
- SPESP1 (sperm equatorial segment protein 1)
- SOX15 (SRY-box transcription factor 15)
- STX16 (syntaxin 16)
- C5orf63 (chromosome 5 open reading frame 63)
- ZBTB47 (zinc finger and BTB domain containing 47)
- CLSTN2 (calsyntenin 2)
- DIPK1B (divergent protein kinase domain 1B)
- DPPA2 (developmental pluripotency associated 2)
- MINDY1 (MINDY lysine 48 deubiquitinase 1)
- RDH12 (retinol dehydrogenase 12)
- ZSCAN23 (zinc finger and SCAN domain containing 23)
- REEP3 (receptor accessory protein 3)
- GM2A (ganglioside GM2 activator)
- LRRC37A (leucine rich repeat containing 37A)
- RPL13A (ribosomal protein L13a)
- RNF43 (ring finger protein 43)
- ZNF691 (zinc finger protein 691)
- SMAP2 (small ArfGAP2)
- ZFP28 (ZFP28 zinc finger protein)
- SPDYE18 (speedy/RINGO cell cycle regulator family member E18)
- COL6A3 (collagen type VI alpha 3 chain)
- PDE1C (phosphodiesterase 1C)
- RNF26 (ring finger protein 26)
- CLSTN3 (calsyntenin 3)
- ID4 (inhibitor of DNA binding 4)
- ST3GAL1 (ST3 beta-galactoside alpha-2,3-sialyltransferase 1)
- MVB12A (multivesicular body subunit 12A)
- TRIM38 (tripartite motif containing 38)
- TAMM41 (TAM41 mitochondrial translocator assembly and maintenance homolog)
- HNRNPDL (heterogeneous nuclear ribonucleoprotein D like)
- RC3H2 (ring finger and CCCH-type domains 2)
- ANO9 (anoctamin 9)
- LRRTM3 (leucine rich repeat transmembrane neuronal 3)
- WDR81 (WD repeat domain 81)
- QRICH2 (glutamine rich 2)
- ADAMTS9 (ADAM metallopeptidase with thrombospondin type 1 motif 9)
- BTN3A2 (butyrophilin subfamily 3 member A2)
- LHCGR (luteinizing hormone/choriogonadotropin receptor)
- PIGQ (phosphatidylinositol glycan anchor biosynthesis class Q)
- NTRK3 (neurotrophic receptor tyrosine kinase 3)
- ATG2A (autophagy related 2A)
- ZCWPW1 (zinc finger CW-type and PWWP domain containing 1)
- CLTB (clathrin light chain B)
- CWC22 (CWC22 spliceosome associated protein)
- N4BP1 (NEDD4 binding protein 1)
- ATMIN (ATM interactor)
- ABAT (4-aminobutyrate aminotransferase)
- PCDHGA6 (protocadherin gamma subfamily A, 6)
- MAGEE1 (MAGE family member E1)
- ZFHX2 (zinc finger homeobox 2)
- HNRNPU (heterogeneous nuclear ribonucleoprotein U)
- POLR3B (RNA polymerase III subunit B)
- ENOX1 (ecto-NOX disulfide-thiol exchanger 1)
- DUOX1 (dual oxidase 1)
- ZNF783 (zinc finger protein 783)
- MTFR1 (mitochondrial fission regulator 1)
- RABGGTA (Rab geranylgeranyltransferase subunit alpha)
- DRC4 (dynein regulatory complex subunit 4)
- SMAD3 (SMAD family member 3)
- OGT (O-linked N-acetylglucosamine (GlcNAc) transferase)
- P2RY14 (purinergic receptor P2Y14)
- TM4SF18 (transmembrane 4 L six family member 18)
- DPH3 (diphthamide biosynthesis 3)
- DND1 (DND microRNA-mediated repression inhibitor 1)
- HNRNPAB (heterogeneous nuclear ribonucleoprotein A/B)
- AMH (anti-Mullerian hormone)
- DCTN1 (dynactin subunit 1)
- SLC60A1 (solute carrier family 60 member 1)
- ZNF277 (zinc finger protein 277)
- ITGA10 (integrin subunit alpha 10)
- DOCK2 (dedicator of cytokinesis 2)
- HPSE2 (heparanase 2 (inactive))
- KLF11 (KLF transcription factor 11)
- IGFBP5 (insulin like growth factor binding protein 5)
- ICMT (isoprenylcysteine carboxyl methyltransferase)
- GAL3ST1 (galactose-3-O-sulfotransferase 1)
- DEF6 (DEF6 guanine nucleotide exchange factor)
- ST8SIA6 (ST8 alpha-N-acetyl-neuraminide alpha-2,8-sialyltransferase 6)
- BLTP3B (bridge-like lipid transfer protein family member 3B)
- AARS2 (alanyl-tRNA synthetase 2, mitochondrial)
- DHX30 (DExH-box helicase 30)
- FAAP100 (FA core complex associated protein 100)
- ABCA2 (ATP binding cassette subfamily A member 2)
- SLF1 (SMC5/6 complex localization factor 1)
- DNAJA3 (DnaJ heat shock protein family (Hsp40) member A3)
- ACAT2 (acetyl-CoA acetyltransferase 2)
- ZFYVE28 (zinc finger FYVE-type containing 28)
- ATG16L2 (autophagy related 16 like 2)
- NPIPA1 (nuclear pore complex interacting protein family member A1)
- NPIPB12 (nuclear pore complex interacting protein family member B12)
- SLC24A5 (solute carrier family 24 member 5)
- AK1 (adenylate kinase 1)
- TFAP2C (transcription factor AP-2 gamma)
- AKTIP (AKT interacting protein)
- RPRD1B (regulation of nuclear pre-mRNA domain containing 1B)
- ADM2 (adrenomedullin 2)
- EBF3 (EBF transcription factor 3)
- TTC32 (tetratricopeptide repeat domain 32)
- PAIP2 (poly(A) binding protein interacting protein 2)
- EDNRA (endothelin receptor type A)
- KLHL4 (kelch like family member 4)
- TMEM80 (transmembrane protein 80)
- PDZD11 (PDZ domain containing 11)
- USP51 (ubiquitin specific peptidase 51)
- CADPS (calcium dependent secretion activator)
- LYPD6 (LY6/PLAUR domain containing 6)
- SPINT1 (serine peptidase inhibitor, Kunitz type 1)
- RNASEH2C (ribonuclease H2 subunit C)
- SERHL2 (serine hydrolase like 2)
- PLAAT1 (phospholipase A and acyltransferase 1)
- CPEB1 (cytoplasmic polyadenylation element binding protein 1)
- G6PD (glucose-6-phosphate dehydrogenase)
- DHX33 (DEAH-box helicase 33)
- GNAI2 (G protein subunit alpha i2)
- PTEN (phosphatase and tensin homolog)
- TFRC (transferrin receptor)
- EPS8 (EGFR pathway substrate 8, signaling adaptor)
- SYN3 (synapsin III)
- TUBG2 (tubulin gamma 2)
